MCF7 MARAVIROC 100NM 24H
Homo sapiens, Enrichr library Sciplex Drug Perturbation Signatures 2025

Set type: genes differentially expressed after treatment with a drug or compound
Resource: https://jaspar.elixir.no/

Up-regulated or higher (499):
ARHGEF2, DDI2, CXXC5, GSK3B, BAZ2A, ABCA12, OVOL2, SUPT16H, MAN2A1, CRCP, KDM1A, GREB1, USP34, FUS, SERBP1, CYBC1, PHACTR2, RPLP0, MYCBP2, TRIM37, TSC22D1, MPP2, KIF2A, MVD, LRPAP1,
JAK2, BTN3A3, RUNX1, HNRNPA1, TDP1, PPP6R3, YWHAB, RPS8, CSDE1, CERCAM, GAPDH, FZR1, TMBIM6, ZNF791, HEATR6, RMND1, MXD4, RNF103-CHMP3, HPS1, RPL23A, FERMT2, CKAP5, ZNF592, HDGF, JADE3,
CAPNS1, EIF4G1, DNPEP, SRRM2, CEP83, MED23, PSMD6, DMXL1, PABPC1, TENM3, CLCN7, SUCLG2, IQSEC1, PUS7, RPL36A, EIF4B, LDLRAD4, PHF14, PRDX2, ITGA2, WDR45B, DGKH, MT2A, HNRNPU, QRICH1,
TRMT112, TSPAN14, NEO1, USP32, PRKAR1A, DSPP, SBF2, PTGES2, EEF1A2, ZDHHC13, PFDN5, RABGAP1L, R3HDM1, PTBP1, MAP4, HDAC8, DPH6, RHOBTB3, TOP1, PCNX1, TMEM65, SLC38A2, PSMC3, SENP5, SLC35E2B,
POLG2, PRKCA, NKAIN1, RPL8, NF1, SEPHS2, PLXND1, RAD9A, ARSD, SHANK2, TMTC2, TACC1, CARM1, ITPRID2, RPL18, L2HGDH, AREG, RPS23, LDHA, CENPE, PSMA7, ZNRF3, VAV3, SEPTIN7, LTBP1,
IER3, NT5C2, TOP6BL, PAN3, GOLGA2, RPS3, KDM6A, TNPO3, SLC7A2, CLIP1, KPNB1, HERC1, DAZAP1, CERT1, HNRNPAB, GET3, SS18, EHBP1, RPL10A, BOLA1, RPS15, THBS1, POU2F1, GNAS, CRABP2,
RPS6, COP1, UPF2, GALNT6, VGLL4, RPS2, DDAH1, HDLBP, ITFG1, ATP5MC2, ZNF217, GTF2I, TTC3, TMEM164, UBB, NDUFAF7, RARS2, HSPB1, UBA6, PTPN1, TMEM154, RPL9, CHCHD2, KCMF1, NAP1L1,
NUDT3, GLG1, RAB11FIP1, RBBP8, ANAPC5, GNPTAB, MAPKAPK2, DIP2C, GART, SLC35E1, MTCH2, MYO9A, LDOC1, N4BP3, GLRA3, RPL3, ARHGEF3, GPC6, ABL2, MAP2K2, COL18A1, POGZ, ATOX1, HADHA, ABHD11,
EPC1, ATG12, RPL12, MICU1, NEBL, ATMIN, RTN4, LEPROT, CHMP1A, AP1M2, KIF5B, EIF2AK1, CLTB, ELOVL6, ZMYND11, TAB2, RPL19, ALCAM, RPL32, WASF2, NADK, CCND1, CTNND2, MRPS18B, TAOK1,
SMIM14, SSB, MAPT, NFATC2, MORF4L2, GUSB, AXIN1, PPP2R2A, ATRNL1, ENPP1, DNAJC1, CDV3, CACNA1C, FKBP8, DOCK1, OSBPL9, RAB35, PRDX5, MEIS1, DNAJC22, STT3B, EPS8, PARD3, SHISA9, TPD52,
CAMK1D, USP54, PRPF38B, THADA, KDM5C, MRTFA, VPS72, PCNT, ANK3, PTPRF, RMDN1, USP7, NUP155, CMBL, VWA8, NAPEPLD, RAD51C, ACTG1, HSP90AA1, RPL14, SPRED2, EID1, CST3, BAZ1B, KIF3A,
FBXW8, BCKDHB, NAALADL2, RPS6KA3, SLC25A24, RACK1, REST, FOXN3, PPP1R12A, SLCO3A1, MRPL13, VEZF1, PCDH7, CDPF1, CD99L2, MEIS2, MCC, CLSTN1, BBX, THOC7, ANKFY1, SRSF4, PXDN, BICD1, PDLIM1,
KRT18, LOC112694756, GRB2, ZMYND8, MAGI3, MRPL10, ILF3, BTAF1, RALGAPA2, TBC1D16, NBR1, GIPC1, CHD4, MIB1, ITSN1, CHD7, HECTD1, HIF1A, IMMP2L, EPS15, RAB7A, RSL1D1, MAST4, STK24, NUCKS1,
UBE2H, ARID4A, TET2, MYB, MBOAT2, AKAP1, NRIP1, TRAPPC9, TMEM135, SESTD1, PTPRK, CCT5, HACD1, RDX, IGFBP5, DENND1A, CACNG4, RAB31, RIOK3, CAPN1, TMEM131, IPO7, SOX4, MED12, CREBBP,
NEMF, FAM168A, VPS39, PMEPA1, ZBTB7A, ARL3, COL4A5, YTHDF3, KCNH8, RPL36AL, MECOM, LLGL2, PRRC2C, MIMS2, ALG8, RNPEP, RNF19A, HOOK2, BMP7, KDM4B, RSL24D1, NAA35, UPF1, NR2F2, JAK1,
PPM1H, LMBR1, USP8, H2AJ, IQGAP1, H3-3B, RAD23B, ELF2, PRKX, NCOA3, TRIM33, ANKRD17, PSMD12, RANBP2, SCUBE2, OLA1, ATP5F1B, SYNE2, SLC3A2, SMARCC2, TPI1, EHMT1, ANKRD50, RPL27, AKAP9,
RNF115, KMT2C, H1-10, THSD4, EIF4G2, ZFP36L2, TXNIP, ERC2, SMIM44, ATXN7L3B, COBLL1, CASK, CAP1, KAZN, UBE2G2, TRIO, CCT4, FCHSD2, PBX1, BAG1, GTF2H3, COA1, EML4, UBE2I, KIAA1217,
INPP4B, DDX56, RPL11, NRP1, CDK19, DNM1, TP53, ITPR3, NPLOC4, NCOA1, FAU, BPTF, KHSRP, SRSF11, RPS11, ARB2A, LAMA5, MDM2, ZMAT3, ID3, KRT19, NCOA2, SMC3, PTBP3, RPS16,
ERBB3, TAF7, ENO1, PRKCH, CAND1, CPNE3, SULF2, ELP2, GSN, PTPN12, LRPPRC, NHS, SH3BP5, S100A11, CPT1A, RPL6, PITRM1, ANLN, TUBA1C, ZNF148, RPL37, PSMB5, BBS4, MAN1A2, PNN,
TAGLN2, SEMA3C, MAVS, ZCCHC7, MED13, RPL15, USP11, RPS9, UBL4A, COMMD10, TBL1XR1, YY1, NCKAP5, S100A10, GNA14, SET, TTLL10, NSD1, COG7, RPL18A, PTPRE, RLF, QSER1, HEATR5B

Down-regulated or lower (497):
ABR, ACACA, ACSL3, ACTN1, ADAM2, ADCY1, ADGRV1, AGAP1, AGR2, AK1, ALG13, ANAPC16, ANKS1A, APBB2, AQR, ARFGEF1, ARFGEF2, ARHGAP10, ARHGAP21, ARHGAP24, ARHGAP32, ARHGEF12, ARID1B, ARL6IP6, ARRB1,
ASF1B, ASH1L, ATAD2, ATG7, ATP2B4, ATP2C2, ATP6V0E1, ATP8B1, ATXN1, ATXN2, AVL9, B3GAT3, BAZ1A, BCAS3, BCAS4, BICDL1, BICRAL, BIRC6, BLTP2, BMPR2, BRCA1, BRIP1, BRK1, BST2, BTBD7,
CA12, CALCR, CALR, CAMTA1, CANX, CAPZB, CARMIL1, CBFA2T3, CBX1, CCDC14, CCNT2, CCSER1, CD81, CD9, CDC42SE2, CDIN1, CEMIP2, CENPN, CENPP, CEP55, CFAP97D1, CHD6, CHLSN, CHST15, CKAP2,
CLDN4, CLIC4, CLTC, CNTROB, COIL, COPZ1, COQ10B, CPSF7, CRACD, CSE1L, CSNK2A2, CSTPP1, CTBP2, CTNNB1, CTSA, CTSD, CUL3, CUX1, CYB561, CYP1B1, CYRIB, DAAM1, DAD1, DCPH1, DCTN5,
DDX6, DENR, DHCR24, DHCR7, DHTKD1, DICER1, DIDO1, DLC1, DLG1, DNASE2, DNM2, DOCK7, DPM1, DSCAM, DTNB, EIF1, EIF2S1, ELAPOR1, ELOF1, EMP2, ENOSF1, ENSA, EPCAM, ERBB4, ERGIC1,
ESR1, ESRP1, ESYT2, EVL, EXOC6B, EXOSC1, EZR, FAF1, FAM13B, FAM168B, FARSB, FBP1, FBRSL1, FBXO34, FBXW4, FBXW5, FDFT1, FDPS, FGD4, FGF13, FOXJ3, FOXO3, FOXP1, FRMD5, FRS2,
FUCA2, FUT8, FZD6, GALNT10, GALNT15, GAN, GAREM1, GATA3, GDI2, GFPT1, GLE1, GLYR1, GMEB1, GNA12, GNAQ, GNB1, GNGT1, GNS, GPATCH2, GPATCH2L, GPBP1L1, GPD2, GPRC5A, GREB1L, GSE1,
GSPT1, HAT1, HERC4, HIBADH, HIP1, HIPK1, HIPK2, HIVEP3, HMCES, HMCN1, HMGCS1, HP1BP3, HS3ST3A1, HS6ST3, HSP90AB1, HUWE1, IDE, IDH2, IFI27, IFI6, IFNAR1, IGF1R, IGSF3, ILRUN, INO80,
ITCH, ITM2B, JARID2, JMJD1C, KANSL3, KCNJ3, KIAA1671, KIF11, KIF18B, KIF1B, KNL1, LAMP2, LAPTM4A, LARGE1, LARP4, LATS2, LGALS3, LGALS3BP, LITAF, LNPEP, LONP2, LRMDA, LRP10, LSR, LURAP1L,
LY6E, LYPD6B, MACROD2, MAML3, MAN2C1, MAP2K4, MAP3K7, MAP4K5, MARCHF3, MAU2, MBTPS1, MCM3AP, MDC1, MFSD12, MGRN1, MINK1, MKI67, MKLN1, MKNK2, MKRN1, MLPH, MMS22L, MPHOSPH9, MREG, MROH1,
MRPS21, MSH2, MSRA, MTHFD1L, MYH9, MYO1B, MYO1E, MYO5C, MYOF, N4BP2L2, NAV1, NCAM2, NCAPG2, NDUFS1, NECTIN2, NETO2, NFX1, NPAS3, NPNT, NQO1, NR3C1, NRDC, NRG3, NUCB1, NUDC,
NUMB, NUP205, NUP98, NVL, ORC5, OXR1, P4HB, PACS1, PAFAH1B1, PARP6, PAXIP1, PCNX2, PCSK6, PDCD4, PDS5A, PEAK1, PER2, PHF2, PHLDB3, PI4KA, PIEZO1, PIGM, PIGT, PLCB1, PLPP1,
PLXDC2, PLXNA4, POLA2, POLR1A, POLR3A, PPFIA1, PPIB, PPM1L, PPP1R12B, PPP2R5E, PPP4R3A, PRDM2, PRIM2, PRKAR1B, PRKCE, PRKRIP1, PRLR, PRPF40A, PRR11, PSD3, PSEN1, PSMA3, PSMB7, PSMC6, PTER,
PTGES3, PTRH2, PTTG1IP, QKI, RAB10, RAB11FIP3, RAB30, RABGAP1, RAD18, RALGAPA1, RALGAPB, RAPGEF1, RASGEF1B, RASSF3, RASSF8, RBL1, RBM6, RBPMS, RERE, RGS22, RGS3, RHPN2, RIPK1, RNASE1, RNF121,
RNF130, RNF216, ROCK1, RPL13A, RPL34, RPL35A, RPN1, RPRD2, RPS17, RPS27A, RPS29, RPS6KB1, RTN3, RTN4RL1, RUSC2, SAPCD2, SDK1, SEC11A, SEPTIN6, SEPTIN9, SERINC5, SETD5, SFXN2, SGCG, SGO2,
SIPA1L1, SIPA1L3, SKA2, SKIC3, SLC24A3, SLC25A1, SLC27A4, SLC2A11, SLC35F5, SLC38A1, SLC39A6, SLC4A7, SLC6A4, SLC7A6, SLC9A7, SMARCC1, SMCHD1, SMG6, SMYD2, SNRPB, SNX29, SNX4, SNX6, SORT1, SOS2,
SPATA7, SPOP, SPOPL, SPPL2A, SPTBN1, SREBF1, SRGAP1, SRRM1, ST8SIA6, STC2, STK38, STK39, STMN1, STRBP, STX4, SULF1, SULT2B1, SURF4, SVIL, SYTL2, TANC2, TASP1, TBC1D23, TBC1D2B, TBC1D9,
TBL1X, TCF12, TECPR2, TFDP2, TFF1, TGFB2, THOC2, TIAM1, TINCR, TMBIM4, TMCC1, TMED10, TMEM117, TMEM245, TMEM64, TMEM97, TMPRSS4, TMX1, TNKS, TNPO1, TNRC18, TOGARAM1, TOM1L2, TPM4, TRAM1,
TRIM26, TRIP4, TRPM7, TRPS1, TSC2, TSPAN15, TUBD1, TXNDC12, TYW1B, UBA2, UBA52, UBE2E2, UBE2K, UBE3C, UBR3, UBTF, ULK2, UNK, USP25, USP37, USP48, USP9X, VAPB, VCL, VKORC1L1,
VMP1, VPS13D, VPS36, WASHC5, WBP1L, WDHD1, WWOX, WWP1, XPO4, YWHAE, YWHAQ, ZC3HAV1, ZFAND3, ZFR, ZHX2, ZNF107, ZNF277, ZNF398, ZNF609, ZNRF1, ZSWIM5, ZZZ3
